Synapse Specification Highly Dedicated GSE79902 1
Mus musculus, Enrichr library RNAseq Automatic GEO Signatures Mouse

Study: GSE79902
Set type: genes differentially expressed between conditions of a GEO RNA-seq study

Up-regulated or higher (250):
Spast, Pirt, Or10am5, Zfp354c, Plekha3, Gm4924, Triqk, Taf9, Eny2, Edrf1, Potefam1, Gm1818, Zfp1003, Nufip2, Narf, Zbtb41, Pak3, Mrpl33, Ahctf1, S100pbp, Uchl5, Cgas, Gm9794, Kif2a, Erhrt-ps,
Cggbp1, Fkbp3, Rgs17, Top6bl, Clk4, Utp18, Gm43302, Sav1, Sult6b1, Rpl22l1, Gm11331, Fam199x, Rmi1, Rc3h2, Cds1, Tmem170b, Rpe65, Esco1, Samd8, Lrig2, Gm5891, Sos1, Tsc22d2, Rbm12b2, Ythdc2,
Bzw1, Nus1, Rpap2, Khdrbs1, Speer4a3, Serpine3, Purb, Gmcl1, Kbtbd8, Srsf10, BC022960, Khdrbs3, Mier3, Cbx3, Rab8b, Gzmk, Zfp560, Strn3, Mapda, Gm10662, Rchy1, Paip1, Smim15, Crlf3, Naa50,
Exoc2, Mndal, Iqcb1, Grm6, Ugp2, Mettl6, Slc19a2, Capn7, Vmn2r1, Snx10, Rsl1d1, Nutf2, Tex30, Akirin1, Chfr, Golt1b, Vezt, Ndufaf4, Rbm34, Jade3, Slc22a15, Zfp160, Tra2b, Nol11, Khdrbs2,
Bbs4, Gm43802, Bend6, Errfi1, Lin54, Rsbn1, Stil, Oxgr1, Msantd4, G2e3, Taf1d, Zfp2, Hsd3b3, Msantd2, Vamp4, Per2, Gmps, Thoc1, Kansl1l, Zfp874b, Itpa, Larp4, Zc3h8, Dnajb4, Zfp189,
Gdf6, Smarca5, Ier3ip1, Klb, Rad18, Gm43587, Gm14387, Pten, Ap3s1, Sanbr, Map4k5, Kdm3a, Brcc3, Gm6473, Dpm1, Morc3, Elovl4, Dcaf10, Ctdspl2, Eif1a, Cep83, Desi2, Mcts1, Selenoi, Srsf3,
Crxos, Cybrd1, Zfp667, Gnl3, Rnf168, Gas2, Dnajb1, Mis12, Gm15789, Nup35, Cyp2e1, 2610008E11Rik, Cibar1, Prkar2a, Clk1, Brix1, Cacul1, Fam117b, Cnot4, Pip4p2, Stard6, Pdik1l, Fam81a, Lifr, Timm9,
Zfp354a, Nudt21, 4921524J17Rik, Grik2, Hmgcll1, Ube2g1, Wdr17, Rbm3, Samtor, Sycp3, Apela, Dnajc28, Zfp788, Relch, Gm12941, Adgrg4, Nme8, Gm15276, Or8b53, Gnpnat1, Nup54, Ddx50, Ythdf2, Osbpl8, Zfp958,
Sirt1, Rpl39, Pdcd5-ps, Styx-ps, Hspa13, BC064078, Eif2s2, Gm9531, Insl5, Zbtb26, Trim33, Rps6kb1, Mtpap, Ppp4r3b, Rpl38, Cul5, Glmn, Rsbn1l, Mterf3, Itfg1, Dnm1l, Ccdc117, Gm4518, Bricd5, Suv39h2,
Cimip6, Atrip, Hsf2, Thap2, E2f6, Nae1, Sap30, L2hgdh, Slc15a2, Creb1, Zfp708, Cd300ld, Thap12, Orc4, Spata31f3, Atp11b, Prpf39, Memo1, Aasdhppt, Klhl15, Sub1, Zfp607b, Ppp1r7, Rabgap1l, Pmfbp1

Down-regulated or lower (250):
Tymp, Gm11962, Mad1l1, Wscd1, Ptpro, Igfals, Inf2, Galnt5, G0s2, Gfra2, Gm21969, Gm5537, Phldb1, Wnt9a, Bcar1, Vwa1, Gm5105, Gm14760, Gjc2, Ciao2b, Gm14452, Nbl1, Nod1, Dnase1l3, Hr,
Vamp5, Gm15750, Krt5, Grcc10, H4c8, Filip1, Gm4459, Pik3cg, Notch4, Frs3, Cbs, Mcam, 4930563M21Rik, Tlr9, Mafa, Gm16420, Nkd1, Nlrp1a, Gm5069, Chst9, Gm16027, Nr1h2, Prss23, Tdo2, Tspan11,
Acsm3, S1pr5, Zfp775, Tmc8, Pcdhgb4, Slc18b1, Tent5b, Elfn1, Cntnap5b, Gjb1, Hk2, Itga11, Cacna1h, Plekhn1, Pcp2, Apcdd1, Gm21960, H2-D1, Ubald2, Galnt2, Top1mt, Gm10293, Pdyn, 4833420G17Rik, Lrrc47,
Cyp26b1, Map3k4, Mpst, Acan, Meox1, Unc5b, Rpl31-ps9, Kif23, Josd2, Fgf5, Gm16042, Styxl2, Il4i1, Rcn3, Gm13477, Dgkh, Sash3, Ntf3, Magi1, Creb5, H1f4, Batf, Slc26a10, Gm28035, Rex1bd,
Grik3, 9030612E09Rik, Hmg20b, Dpf3, Btf3-ps1, Ptgr1, AA413626, Gm5784, Rtl3, Cyth4, Gm6882, Emp3, Btbd3, Zfp133-ps, Gucy2g, E030037K01Rik, Prr13, Fbxl21, Afap1l1, Pacsin2, Notum, Yju2, Fstl3, Itga7, Gm6682,
Prr18, Crispld1, Ptgdr, Eya2, Tas1r3, Col20a1, Slc22a21, Clec7a, Adamtsl2, S100a7a, Card11, Gbgt1, Dppa2, Stk11, Slc38a10, Gm44790, Tab1, Serpinc1, Epha10, Avpr1b, H2-T22, Fcrl2, Tmem160, Fzd9, Fga,
Fat2, 1110002E22Rik, BC030499, Gm5619, Capn11, Dsp, Cdc42ep1, Greb1, Wdr24, Stac2, Slco3a1, Wfdc1, Adamts7, Rps6ka1, Lmod1, Gpr84, Gm16409, Kcnh1, Gm15470, Ryr1, Plod1, Tcf7, Plb1, Ccdc9b, Eng,
Ptger2, Tll2, Mcm2, Dnajb2, Ca15, Acvrl1, Henmt1, Scube1, Ghsr, Klhl36, Hsd17b8, Gm9806, Ccdc88b, Hs3st1, Anxa11, Grm2, Eml1, Adamtsl3, Gm7334, Trpm4, Prkcz2, Gm10052, Sox30, 4931429L15Rik, Gja3,
GM43337, Sbk2, Ptpn5, Itgax, Nherf2, P4ha3, Ptpn6, Dhrsx, Gm13394, Ptprcap, Pkig, Gm8203, Card10, Tbx15, GM15440, Adcy5, Tmem35b, C1qtnf6, H2-T23, Lims2, Slc25a1, Sbno2, RP23-145I16.3, A530084C06RIK, Slc28a2,
Olfml3, Irx3, Nemp2, Olig1, Dgat2l6, Carmil1, S1pr4, Medag, Myrf, Fgf16, Cnnm2, Cdsn, Mid1ip1, Blvrb, Kifc3, Sox10, Mtnap1, Nrde2, Styx, Cotl1, Coasy, Gm12105, H2ac19, Plxnb3, Slc52a3
